Organism: Homo sapiens
Source: Enrichr library LINCS L1000 Chem Pert Consensus Sigs
Set type: genes differentially expressed after treatment with a drug or compound
Resource: https://maayanlab.cloud/sigcom-lincs/#/Download

Up-regulated or higher (246):
AAMDC, ABCA8, ABCB1, ACSL4, ACSL5, ACSM3, ADD3, ADH1B, ADH1C, ADH6, ADIPOQ, ADK, AHNAK, AKAP12, AKAP7, AKR1B10, ALDH1A2, ALG8, ANKRD6, APOA1, APOB, ARG1, ARHGAP29, ARHGEF40, ARMCX2,
ARMCX6, ATP5MG, AZU1, BEX1, BID, BPI, BST2, C6, C9, CASP10, CDO1, CEACAM7, CHP2, CHSY1, CLC, CLCA1, CLEC11A, CLU, CNN3, COLEC11, COMMD8, CPB1, CPM, CRP, CST6,
CTSG, CXCL12, CXCL14, CYP2C8, CYP3A4, CYP4B1, DCT, DEFB1, DEGS1, DLL3, DNASE1L3, DSN1, E2F3, ELANE, EMP3, EPB41L2, ESR1, EYA2, F12, F2R, F8, FABP1, FAM171A1, FBLN5, FCGBP,
FGA, FGB, FGG, FHOD1, FRZB, FSD1, G0S2, GABRP, GALC, GBA3, GCG, GHR, GREB1, GSTA1, HEY2, HIP1, HLA-B, HLA-C, HMG20B, HMGN5, HNRNPL, HSBP1, IER2, IFI27, IFI6,
IFIT1, IFIT3, IFIT5, IGFBP1, IGFBP2, IRX5, ISG15, ISYNA1, JCHAIN, KIF5C, KLHL23, KLK5, KLRB1, KRT10, KRT19, KRT2, KRT23, KRT5, LAMP5, LAPTM4B, LCN2, LEPR, LGALS1, LGALS3, LRRC17,
LYVE1, MAMLD1, MATN2, MFSD12, MIA, MICB, MSX1, MT1E, MT1F, MT1G, MT1H, MT1HL1, MT1X, MT2A, MYBL1, NAT1, NAV3, NCAM1, NETO2, NME5, NPTX2, NPY1R, NR2F2, NRIP3, NT5E,
NUTF2, NXT2, OAT, OGFOD1, OGN, OLFM4, PAH, PBLD, PCK1, PDCD4, PDE2A, PDGFD, PDGFRA, PDP1, PDZK1, PDZK1IP1, PEG10, PHACTR1, PLAC8, PLIN1, PLIN2, PNMA8A, POLR2I, PPID, PPIF,
PRAME, PRG2, PRKAR2B, PRKD3, PROM1, PRR7, PTCH1, PUF60, QPCT, RAB27A, RAI2, RASGRP1, RBKS, RBP1, RELN, RNASE3, RNF144A, RPL26L1, RPL36, S100A7, S1PR1, SCGB1D2, SCGB2A1, SCGB2A2, SCML1,
SDHAF3, SELENOP, SEM1, SERPINA3, SERPINA5, SERPINA6, SERPINA7, SLC25A24, SLC26A2, SLC26A3, SLC38A4, SLC39A6, SLC3A1, SLC47A1, SLC75A1, SLPI, SPINK2, SRGN, SRPX, TACSTD2, TCEAL9, TFPI, TGFBR3, THAP12, THBS1,
TMEM255A, TMEM45A, TMSB15A, TOMM34, TSPAN12, TTC39A, TUBA1A, UBE2C, UBE2J1, UBL5, UCHL1, UGT2A3, UGT2B28, UGT2B4, VIM, VTCN1, WFDC2, YPEL1, YWHAB, ZG16, ZIC1

Down-regulated or lower (245):
ABCC3, ACKR3, ACTA1, ACTC1, AGR2, AHNAK2, AK1, AKR1C2, AMIGO2, ANOS1, AOC1, AOPEP, AREG, ARGLU1, ASS1, ASXL2, ATF4, ATG3, ATP2A2, AUTS2, BCL2L2, BMP2, BZW2, C1QA, C1QB,
C5AR1, CALB1, CALML5, CCNB1, CD14, CD163, CD2, CD55, CDK5RAP3, CDKN1A, CEACAM6, CHAC1, CHST11, CHST2, CLEC7A, CLIC3, CNPY3, COL10A1, COL11A1, COL5A2, COLEC12, COMP, COPS7A, CST1, CTSB,
CTSE, CUX1, CXCL13, CXCL9, CYB561, DAPK1, DDIT3, DEPTOR, DES, DKK3, DOCK9, DRAM1, DSC3, DSG3, DUSP1, EFNB2, ENPP2, EPS8L2, EPYC, ERBIN, FABP7, FAM107A, FAP, FBLN1, FBLN2,
FBN2, FBXO21, FILIP1L, FPR1, FTH1, FYB1, FZD5, GABARAPL1, GABRE, GADD45A, GALNT3, GBP2, GLUL, GPRC5A, GPX2, GRB7, GTPBP8, HBEGF, HSPA6, HSPB8, IER5, IFRD2, IGSF3, IL18, IL32,
IMPA2, INHBA, IRF1, IRS2, ITGB4, JAK2, KCNK1, KCNN4, KDELR3, KLF5, KLHDC2, KRT7, LAMB3, LIMK2, LIPG, LMO3, LMO4, LUC7L3, LXN, LYPD3, LYZ, MAP3K5, MAP7, MAST4, MB,
MBOAT7, MED13, MET, MFSD1, MICAL2, MMP12, MOXD1, MS4A6A, MSLN, MTCL1, MTF2, MTUS1, MUC5B, MYBPC1, MYRF, NACC2, NEBL, NFKBIB, NKX2-1, NMRK1, NPL, NRCAM, NUPR1, P2RY13, P3H2,
PAN2, PAX5, PCDH9, PCM1, PCNA, PCP4, PDE4B, PDE4DIP, PER1, PER2, PEX5, PFKP, PGC, PKIA, PKP1, PLXND1, PNMA2, POLR1D, POSTN, PPP2CB, PPP2R5A, PRUNE2, PSG5, PURA, RAB15,
RBM34, RELB, RHOBTB3, RIN2, RTN2, RXRA, S100P, SCEL, SERPINB5, SERPINF1, SFTPD, SH3TC1, SHMT2, SIK1, SLAMF8, SLC16A1, SLC1A3, SLC2A1, SLC31A2, SLC38A1, SLC6A8, SLC7A5, SLC7A7, SLCO4A1, SLN,
SMPDL3A, SNX5, SPATS2L, SPINT2, SPOCK1, SPOCK2, SPRR3, SPRY2, ST18, STATH, STXBP1, SULF1, SUN1, SYNM, TAGLN, TCIM, TCN1, TES, TESC, TFF1, TFF2, TFRC, TGFBI, TGM2, THBS4,
TLE4, TMEM176B, TMPRSS4, TNFRSF10B, TNIK, TNNC1, TOB1, TPM2, TRIM22, TRIM29, TSPAN5, TTN, TYMP, VAMP1, VAMP5, VEGFA, WASHC5, ZBED2, ZMYM2, ZNF331

Gene list: Tetroquinone
